Organism: Homo sapiens
Source: Enrichr library LINCS L1000 Chem Pert
Set type: genes differentially expressed after treatment with a drug or compound
Resource: https://clue.io/

Up-regulated or higher (102):
- ABR (ABR activator of RhoGEF and GTPase)
- ACAA2 (acetyl-CoA acyltransferase 2)
- ACTR1A (actin related protein 1A)
- ADAR (adenosine deaminase RNA specific)
- AHCYL2 (adenosylhomocysteinase like 2)
- ALDH7A1 (aldehyde dehydrogenase 7 family member A1)
- AMDHD2 (amidohydrolase domain containing 2)
- ANKRA2 (ankyrin repeat family A member 2)
- ANXA11 (annexin A11)
- APOE (apolipoprotein E)
- APOOL (apolipoprotein O like)
- ARFGAP1 (ARF GTPase activating protein 1)
- ARHGAP11A (Rho GTPase activating protein 11A)
- ARHGAP35 (Rho GTPase activating protein 35)
- ARL4C (ARF like GTPase 4C)
- ARRB2 (arrestin beta 2)
- ASIP (agouti signaling protein)
- ASS1 (argininosuccinate synthase 1)
- ATAD2 (ATPase family AAA domain containing 2)
- ATP6V0A1 (ATPase H+ transporting V0 subunit a1)
- ATRX (ATRX chromatin remodeler)
- ATXN10 (ataxin 10)
- ATXN2L (ataxin 2 like)
- AURKA (aurora kinase A)
- B4GALT4 (beta-1,4-galactosyltransferase 4)
- BABAM2 (BRISC and BRCA1 A complex member 2)
- BICC1 (BicC family RNA binding protein 1)
- BIRC2 (baculoviral IAP repeat containing 2)
- BTN2A2 (butyrophilin subfamily 2 member A2)
- C6orf62 (chromosome 6 open reading frame 62)
- C9orf40 (chromosome 9 open reading frame 40)
- CA5BP1 (carbonic anhydrase 5B pseudogene 1)
- CALCRL (calcitonin receptor like receptor)
- CANX (calnexin)
- CAPN9 (calpain 9)
- CASQ2 (calsequestrin 2)
- CAT (catalase)
- CCKBR (cholecystokinin B receptor)
- CCL18 (C-C motif chemokine ligand 18)
- CCNA1 (cyclin A1)
- CCR9 (C-C motif chemokine receptor 9)
- CD33 (CD33 molecule)
- CDK7 (cyclin dependent kinase 7)
- CDKN2A (cyclin dependent kinase inhibitor 2A)
- CEP97 (centrosomal protein 97)
- CLCA2 (chloride channel accessory 2)
- COPS7B (COP9 signalosome subunit 7B)
- COPS8 (COP9 signalosome subunit 8)
- COPZ2 (coat protein complex I subunit zeta 2)
- CPNE6 (copine 6)
- CTNNA1 (catenin alpha 1)
- CYP11A1 (cytochrome P450 family 11 subfamily A member 1)
- CYP2E1 (cytochrome P450 family 2 subfamily E member 1)
- DBP (D-box binding PAR bZIP transcription factor)
- DLEC1 (DLEC1 cilia and flagella associated protein)
- DMAC2 (distal membrane arm assembly component 2)
- DNASE1L3 (deoxyribonuclease 1L3)
- DYRK2 (dual specificity tyrosine phosphorylation regulated kinase 2)
- ELK1 (ETS transcription factor ELK1)
- EN1 (engrailed homeobox 1)
- EPHA3 (EPH receptor A3)
- FASTKD5 (FASTK mitochondrial RNA regulator 5)
- FZD7 (frizzled class receptor 7)
- GFAP (glial fibrillary acidic protein)
- GHR (growth hormone receptor)
- GJB5 (gap junction protein beta 5)
- GMCL1 (germ cell-less 1, spermatogenesis associated)
- GNAQ (G protein subunit alpha q)
- GNAS (GNAS complex locus)
- GP9 (glycoprotein IX platelet)
- GTF2E2 (general transcription factor IIE subunit 2)
- HCG4 (HLA complex group 4)
- HMOX2 (heme oxygenase 2)
- HSPH1 (heat shock protein family H (Hsp110) member 1)
- IGHM (immunoglobulin heavy constant mu)
- LIMCH1 (LIM and calponin homology domains 1)
- MAP3K4 (mitogen-activated protein kinase kinase kinase 4)
- MAPKBP1 (mitogen-activated protein kinase binding protein 1)
- MELK (maternal embryonic leucine zipper kinase)
- MTMR7 (myotubularin related protein 7)
- NOS3 (nitric oxide synthase 3)
- NOTCH1 (notch receptor 1)
- NR0B1 (nuclear receptor subfamily 0 group B member 1)
- NR0B2 (nuclear receptor subfamily 0 group B member 2)
- NSG2 (neuronal vesicle trafficking associated 2)
- PAGR1 (PAXIP1 associated glutamate rich protein 1)
- RETREG2 (reticulophagy regulator family member 2)
- RIPOR1 (RHO family interacting cell polarization regulator 1)
- SKIC8 (SKI8 subunit of superkiller complex)
- SLC25A13 (solute carrier family 25 member 13)
- STK10 (serine/threonine kinase 10)
- TCP11L1 (t-complex 11 like 1)
- TJP1 (tight junction protein 1)
- TLE1 (TLE family member 1, transcriptional corepressor)
- UTP25 (UTP25 small subunit processome component)
- WWC2 (WW and C2 domain containing 2)
- ZNF586 (zinc finger protein 586)
- ZNF91 (zinc finger protein 91)
- ZSCAN12 (zinc finger and SCAN domain containing 12)
- ZSCAN16 (zinc finger and SCAN domain containing 16)
- ZYX (zyxin)
- ZZEF1 (zinc finger ZZ-type and EF-hand domain containing 1)

Down-regulated or lower (74):
AOAH, GGCX, EIF2S1, IER3, SSTR3, PCM1, PPP2R3C, SESN1, BTN3A3, GRB10, CCHCR1, GRM5, FAM13A, NET1, ZMIZ1, RPL18, ARL6IP4, HTR5A, SOX11, TRMT5, S100A13, EFCAB14, GLOD4, VPS26C, ATF7IP,
B3GALT1, CASP2, DUSP4, SPINK2, DAXX, HSPG2, AIMP2, ASGR1, DOK2, SIKE1, SLC3A2, RBMS1, DNAH17, B3GALT4, PLXNA1, NOX1, SMNDC1, CALML3, MMP2, DCAF8, TMPRSS3, WSB1, CSNK2A1, GAA, CYTH1,
DNAI2, ARID4B, JMJD6, XBP1, CAPZA2, CREB3L1, TUBB6, FUBP1, PNLIPRP1, ALMS1, DNASE1L1, PPP1CA, BLK, CASP1, DRAM1, KIF22, PDE4DIP, PMS2P5, RREB1, COL4A6, ASXL2, CGGBP1, JPT2, ERAP1

Set: CPC006 NOMO1 6H-hdac6 inhibitor isox-10.0
